Perturbed factor: EZH2 (DataSet_03_328)
Species: Homo sapiens
Database: KnockTF
Method: differential expression after knockdown or knockout of a transcription factor or cofactor; direction is not given

Most changed genes, in the source's order (500):
IFIT1, RSAD2, IFIT3, CRISP3, ACP3, TNFRSF11B, EZH2, LOC100272216, OASL, FCGBP, CNOT6, IFIT2, KCNF1, IFI6, CLDN12, MEST, PLA2G4A, S100P, TTC19, AP2M1, WDFY1, SUCLG2, FTO, IER5, GLOD4,
PLA2G2A, NDUFA3, LAMC1, LAMP2, HAUS1, ARHGEF26, PRUNE2, HSD17B11, CCND1, SERINC5, UHMK1, PTGFR, HS6ST2, CFAP20, MAPKAPK5, HSPB1, BRMS1L, SLC16A1, ZNF559, MTMR6, ZDHHC20, HINT3, DSC2, GNG12, MAN1A1,
PLK2, ZNF658, ZMAT2, ALKBH6, LNP1, ADD3, ABCG2, JPT2, DIO1, LAMP1, REEP3, GADD45A, PLEKHH1, ACSL1, CXCL10, SNRNP27, OTUD6B, CD24, RAB3A, ISG15, PLA2G7, EID2, PROCR, PRRG1, GJB2,
ZNF432, RHOQ, SYPL1, MT2A, CASP7, LGALS8, FGF13, ZCCHC24, DYNLT3, BBS12, LYPLA1, C17orf58, GPNMB, TNFSF15, LIMCH1, F2RL1, BLNK, GATC, MT1H, RPS27L, ZNF268, ATF1, PTPRR, BTBD1, RAP2C,
SECISBP2L, GOLPH3L, SLC16A9, SOCS4, TIGAR, AP1S1, SDHAF3, RNF144B, PITX1, TOMM70, ACAD8, RLIG1, UBE2E3, DUSP4, CRK, SLITRK6, FLVCR1, UBQLN1, ZBBX, PEX19, ARHGAP18, CMA1, PDIK1L, SLC39A10, FMR1,
EID2B, ZNF600, NEDD1, RAC1, ID2, PIGR, TTTY15, IMPA2, AADAT, PGRMC2, NFIA, SPRYD4, GTF2H2B, MFN1, TMEM87B, ANKRA2, TMEM47, POLE3, PRR13, WASF1, SFXN1, API5, THUMPD1, ZNF281, ARB2A,
PLPP1, EPS8, ULBP2, RAD21, DDHD2, PRKAR2B, CFL2, PRMT3, NLK, MT1X, CP, FAAH, TOMM5, NAP1L2, CDV3, VAV3, TP53INP1, HOMER1, SNX7, PMAIP1, DMRT1, CCDC126, ASZ1, NCEH1, PIGB,
SLC16A6, POLR2C, PIK3R1, WNT7B, GALNT3, PKIA, SPINK6, AZIN1, RTN1, ZNF426, FEM1C, YRDC, FAM110C, ATP2B4, SYNGR3, EMB, KPNA5, SGPL1, TSPAN6, SNX30, ESRP1, ANGPT2, BAX, PSME4, MSMB,
PBX3, ABHD2, CXADR, C15orf61, ACOT7, PBXIP1, GPR137C, SLC50A1, LRRC49, GEMIN5, NDRG3, CFAP263, PLEKHB2, AP2S1, SUDS3, LELP1, HERC5, DCPH1, TMEM106B, LOXL1, OCLN, SHC2, CUTA, ARID4A, NFE2L1,
MANF, CYB5B, GPAM, STARD3NL, GCNT2, HACD2, AIDA, DSEL, NETO2, CDC26, OR8B2, SIRPD, SLK, FRY, DDC, CD164, GALNT7, PGM3, BIK, MALT1, CKS1B, USP54, LAMA5, TRIM59, G3BP1,
TXNDC12, OGFRL1, C14orf132, PIP5K1A, PROS1, SLC30A4, IFITM3, TMPRSS11E, ZNF532, TP53I3, MT1F, CNOT8, AMMECR1, SAR1B, PIK3CB, IGFBP3, GRB14, HMGN3, BAZ2B, WDR36, CARNMT1, DDX6, LCP1, SLC26A2, MTFR1,
CDC40, ADAMTS1, UGT2B15, HYCC2, CMTM6, CEL, KLF11, ARHGAP12, TBK1, SLC25A33, LYN, DUSP10, CRY1, SELENBP1, SLC5A6, CIMIP2B, DPM2, TWIST1, MTIF2, TSEN34, FZD7, ZBTB43, AHRR, OR5I1, SH3D19,
MAP9, PPA2, ZPLD1, PTEN, RPA4, WDR47, DDIT4L, DNAJB14, HADHB, TMEM45A, APOD, TBPL1, GSTT2, TBC1D24, CA12, VAMP2, PHACTR2, SF3B4, FAS, ARG2, KIAA1191, C1orf52, PSD3, PLEKHF2, BAMBI,
FOLH1B, ARFIP1, KLHL2, TMX1, RPUSD4, HTR3B, DCAF17, HSPA13, DLEU2, RAB26, RGL1, MEGF9, STEAP3, MAP4K3, PPIL4, RSRC1, RIT1, CCDC83, BLTP3A, SMAP2, CTNNB1, MAL2, C2orf69, AP2B1, CDC42SE1,
ARMCX3, CCDC68, DICER1, SYT4, C2orf76, LEF1, MCM3, ADAM9, EAPP, ITGAV, LY96, CSRP1, LMNB1, GPX8, NANOS1, RNASE4, KGD4, RNF138, ROR2, SEC23A, NAPEPLD, CASP3, CUX1, LSM1, AGAP4,
SLC31A1, DLST, CRIPAK, UQCC3, FAM169A, KLHL24, PAK6, BARD1, BMX, ENC1, RNF128, SLC9A7, CHMP4B, BEX5, DNAJC12, NBN, RBBP9, IFI44, AP1S3, CHFR, ABLIM1, CD81, AASS, FTSJ1, ZFAND3,
KTN1, MAP2, OXR1, ARHGEF18, PANK3, SHTN1, USP33, PCDHA2, LPCAT3, P2RX3, BLOC1S2, RAP1B, TRAPPC8, NR3C2, HOMER2, TIGD7, MAFB, SLC20A1, SCARB2, PPP6R3, RBMXL1, BCL7A, LRFN3, PCDHB5, STAM,
IMMP1L, KIF21A, ME2, EXTL2, CPOX, TSHB, WSB2, SCGB3A2, CILK1, CCDC77, RSAD1, CLDN8, SYPL2, NSA2, ARHGAP19, KLHL15, TMEM184C, UBL7, PSEN2, CRYM, ANKRD52, TGOLN2, ZMAT3, MRPL44, ATP6V0E1,
IRX4, SRD5A1, ATF4, MREG, LIPH, GPN3, TEX13B, TDRD7, IFITM2, TSN, OSTC, COPZ1, TFPT, PCDHB7, CERT1, AQP11, RAB11FIP2, ALDH9A1, SLC27A2, PSMC1, BCKDHB, CHRNB1, MYCBP2, MMGT1, LIMA1,
DHRS11, VIPR1, RRP1B, ARL8A, AKIRIN2, ABAT, NAT14, VEZF1, GK3, ZNF792, GPR160, AKT1, TMEM68, PTBP2, CADPS2, NOG, STARD10, RIN2, SLC38A6, SLC26A6, HK2, RNF111, POMP, TMEM158, EFR3A
